Organism: Homo sapiens
Source: Enrichr library LINCS L1000 Chem Pert
Set type: genes differentially expressed after treatment with a drug or compound
Resource: https://clue.io/

Up-regulated or higher (75):
- AASS (aminoadipate-semialdehyde synthase)
- ABR (ABR activator of RhoGEF and GTPase)
- ACOX1 (acyl-CoA oxidase 1)
- ACOX3 (acyl-CoA oxidase 3, pristanoyl)
- ADCY2 (adenylate cyclase 2)
- ADH5 (alcohol dehydrogenase 5 (class III), chi polypeptide)
- ADRA1A (adrenoceptor alpha 1A)
- AKAP13 (A-kinase anchoring protein 13)
- ANKRD12 (ankyrin repeat domain 12)
- APOE (apolipoprotein E)
- ARID1A (AT-rich interaction domain 1A)
- ATP11B (ATPase phospholipid transporting 11B (putative))
- ATP6V1E1 (ATPase H+ transporting V1 subunit E1)
- AURKB (aurora kinase B)
- AZGP1P1 (AZGP1 pseudogene 1)
- BBIP1 (BBSome interacting protein 1)
- BEX4 (brain expressed X-linked 4)
- CACNG5 (calcium voltage-gated channel auxiliary subunit gamma 5)
- CAPRIN1 (cell cycle associated protein 1)
- CARMIL1 (capping protein regulator and myosin 1 linker 1)
- CASKIN2 (CASK interacting protein 2)
- CCL25 (C-C motif chemokine ligand 25)
- CD81 (CD81 molecule)
- CENPN (centromere protein N)
- CEP135 (centrosomal protein 135)
- CLDN7 (claudin 7)
- CLN3 (CLN3 lysosomal/endosomal transmembrane protein, battenin)
- CPA4 (carboxypeptidase A4)
- CRLF2 (cytokine receptor like factor 2)
- CROCC (ciliary rootlet coiled-coil, rootletin)
- CRY2 (cryptochrome circadian regulator 2)
- CYP2R1 (cytochrome P450 family 2 subfamily R member 1)
- DEPDC1 (DEP domain containing 1)
- DNASE1L1 (deoxyribonuclease 1 like 1)
- DNMT3L (DNA methyltransferase 3 like)
- EDEM3 (ER degradation enhancing alpha-mannosidase like protein 3)
- EP300 (EP300 lysine acetyltransferase)
- EPOR (erythropoietin receptor)
- ERG (ETS transcription factor ERG)
- ERGIC3 (ERGIC and golgi 3)
- ESR1 (estrogen receptor 1)
- FAM131B (family with sequence similarity 131 member B)
- FLJ42627 (uncharacterized LOC645644)
- FUT1 (fucosyltransferase 1 (H blood group))
- GAPDH (glyceraldehyde-3-phosphate dehydrogenase)
- GAS2 (growth arrest specific 2)
- GLRA3 (glycine receptor alpha 3)
- GNL3L (G protein nucleolar 3 like)
- GPX2 (glutathione peroxidase 2)
- GRN (granulin precursor)
- GTF2H3 (general transcription factor IIH subunit 3)
- HDC (histidine decarboxylase)
- HEBP1 (heme binding protein 1)
- HLF (HLF transcription factor, PAR bZIP family member)
- HLTF (helicase like transcription factor)
- HNRNPM (heterogeneous nuclear ribonucleoprotein M)
- IGFBP1 (insulin like growth factor binding protein 1)
- JPT2 (Jupiter microtubule associated homolog 2)
- JUN (Jun proto-oncogene, AP-1 transcription factor subunit)
- MELK (maternal embryonic leucine zipper kinase)
- MYCBP (MYC binding protein)
- NALF2 (NALCN channel auxiliary factor 2)
- NFKBIB (NFKB inhibitor beta)
- PHKB (phosphorylase kinase regulatory subunit beta)
- PKP3 (plakophilin 3)
- PMM2 (phosphomannomutase 2)
- PTK2B (protein tyrosine kinase 2 beta)
- SNCA (synuclein alpha)
- TAF1D (TATA-box binding protein associated factor, RNA polymerase I subunit D)
- TAF4 (TATA-box binding protein associated factor 4)
- TAFAZZIN (tafazzin, phospholipid-lysophospholipid transacylase)
- TMEM258 (transmembrane protein 258)
- UBE2C (ubiquitin conjugating enzyme E2 C)
- WWC2 (WW and C2 domain containing 2)
- XK (X-linked Kx blood group antigen, Kell and VPS13A binding protein)

Down-regulated or lower (73):
- ACOT7 (acyl-CoA thioesterase 7)
- ADAMTS7 (ADAM metallopeptidase with thrombospondin type 1 motif 7)
- ADGRL4 (adhesion G protein-coupled receptor L4)
- ALDH7A1 (aldehyde dehydrogenase 7 family member A1)
- ANKRD13C-DT (ANKRD13C divergent transcript)
- ARHGAP33 (Rho GTPase activating protein 33)
- ARHGEF7 (Rho guanine nucleotide exchange factor 7)
- ATF1 (activating transcription factor 1)
- BIN3-IT1 (BIN3 intronic transcript 1)
- BTN3A1 (butyrophilin subfamily 3 member A1)
- C2CD2 (C2 calcium dependent domain containing 2)
- CAD (carbamoyl-phosphate synthetase 2, aspartate transcarbamylase, and dihydroorotase)
- CALM1 (calmodulin 1)
- CALU (calumenin)
- CCDC30 (coiled-coil domain containing 30)
- CCDC33 (coiled-coil domain containing 33)
- CCDC40 (coiled-coil domain 40 molecular ruler complex subunit)
- CCDC88A (coiled-coil and HOOK domain protein 88A)
- CCL18 (C-C motif chemokine ligand 18)
- CD24 (CD24 molecule)
- CD80 (CD80 molecule)
- CD86 (CD86 molecule)
- CLINT1 (clathrin interactor 1)
- CMA1 (chymase 1)
- COX7A2 (cytochrome c oxidase subunit 7A2)
- COX7B (cytochrome c oxidase subunit 7B)
- CPNE6 (copine 6)
- CPOX (coproporphyrinogen oxidase)
- CPSF7 (cleavage and polyadenylation specific factor 7)
- CRTAP (cartilage associated protein)
- CTSE (cathepsin E)
- DCP1A (decapping mRNA 1A)
- DHX34 (DExH-box helicase 34)
- DIMT1 (DIM1 rRNA methyltransferase and ribosome maturation factor)
- EID1 (EP300 interacting inhibitor of differentiation 1)
- FBXO11 (F-box protein 11)
- GLUL (glutamate-ammonia ligase)
- GPR161 (G protein-coupled receptor 161)
- GRK3 (G protein-coupled receptor kinase 3)
- HBB (hemoglobin subunit beta)
- HNRNPH3 (heterogeneous nuclear ribonucleoprotein H3)
- ID4 (inhibitor of DNA binding 4)
- IFT122 (intraflagellar transport 122)
- IGF2R (insulin like growth factor 2 receptor)
- IGFALS (insulin like growth factor binding protein acid labile subunit)
- JADE2 (jade family PHD finger 2)
- KARS1 (lysyl-tRNA synthetase 1)
- KCNB2 (potassium voltage-gated channel subfamily B member 2)
- KCND3 (potassium voltage-gated channel subfamily D member 3)
- KIAA0509
- KIR3DL1 (killer cell immunoglobulin like receptor, three Ig domains and long cytoplasmic tail 1)
- KRT31 (keratin 31)
- LSR (lipolysis stimulated lipoprotein receptor)
- NAV2 (neuron navigator 2)
- NPRL3 (NPR3 like, GATOR1 complex subunit)
- NRAS (NRAS proto-oncogene, GTPase)
- NRIP3 (nuclear receptor interacting protein 3)
- NUMA1 (nuclear mitotic apparatus protein 1)
- OXCT1 (3-oxoacid CoA-transferase 1)
- PDE4DIP (phosphodiesterase 4D interacting protein)
- PHC1 (polyhomeotic homolog 1)
- RADX (RPA1 related single stranded DNA binding protein, X-linked)
- RFC1 (replication factor C subunit 1)
- SNX6 (sorting nexin 6)
- SPAG7 (sperm associated antigen 7)
- STAT5B (signal transducer and activator of transcription 5B)
- TIMM17B (translocase of inner mitochondrial membrane 17B)
- TRAPPC6A (trafficking protein particle complex subunit 6A)
- TRIM2 (tripartite motif containing 2)
- ZNF821 (zinc finger protein 821)
- ZNF862 (zinc finger protein 862)
- ZSCAN18 (zinc finger and SCAN domain containing 18)
- ZSCAN2 (zinc finger and SCAN domain containing 2)

Gene set: CPC006 PC3 24H-BRD-K52075040-44.4
